# CPC006 MDST8 6H-vorinostat-11.1

Organism: Homo sapiens
Source: Enrichr library LINCS L1000 Chem Pert
Set type: genes differentially expressed after treatment with a drug or compound
Resource: https://clue.io/

Up-regulated or higher (137):
AAK1, ABCC3, ABCG1, ACAT2, ADAMTS7, ADAMTS8, ADCK2, ADCY9, ADIPOR1, ADRA1A, AK2, AKR1C2, AKT1, ALDH3B1, ALDH7A1, ALMS1, AMZ2, ANAPC5, ANKRD26, ANXA11, AOX1, APBB2, APMAP, ARFIP2, ARHGAP28,
ARHGAP33, ARHGAP35, ARL4C, ASRGL1, ATP5MG, ATP6V0A2, AURKA, BAP1, BRIP1, BTF3P11, C6orf120, CA12, CACNA1D, CALM1, CARMIL1, CASQ2, CCDC144A, CCNA1, CCR1, CDC14B, CDK13, CDKN2D, CLCA2, CLPTM1, CNNM3,
COL18A1, COPS7B, COPS8, CORO1A, CPNE3, CPNE6, CPOX, CSNK2A1, CTNNA1, CUL4B, CYLD, CYP2A6, DAG1, DDX19A, DDX52, DHRS12, DKFZP434A062, DMTN, DNAH3, DRD1, DRD3, ECE2, ELK1, EN1, ENPP1,
EPOR, FAS, FBXL12, FBXO24, FBXO9, GABRA6, GNAI3, GOLGB1, GRK6, GRN, GRWD1, H2AX, HAB1, HERC6, HFE, HIGD1B, HLA-DRA, HOXB8, IFT74, IGHM, KCNA2, KIF3B, KIF3C, LARP1, MAP3K4,
MAPKBP1, MCOLN1, MIF, MLLT11, MTMR7, MUC1, MYBL2, NAXD, NFIB, NPAS2, NPM1, NPR1, NRXN2, NUDCD3, PLS1, PLXDC1, PLXNA1, RASA1, RETREG2, RFPL2, RIPOR1, SLC11A2, TAF7L, TALDO1, TANC2,
TCP10L3, TCP11L1, TGFB2, TMEM230, TMEM97, UBE2C, USP1, ZNF512B, ZNF821, ZNF83, ZNF862, ZNF91

Down-regulated or lower (81):
- AAGAB (alpha and gamma adaptin binding protein)
- ABL2 (ABL proto-oncogene 2, non-receptor tyrosine kinase)
- ACSL5 (acyl-CoA synthetase long chain family member 5)
- ADGRE3 (adhesion G protein-coupled receptor E3)
- AHNAK (AHNAK nucleoprotein)
- AKAP9 (A-kinase anchoring protein 9)
- AKT3 (AKT serine/threonine kinase 3)
- ALOX5AP (arachidonate 5-lipoxygenase activating protein)
- ALX3 (ALX homeobox 3)
- AP3D1 (adaptor related protein complex 3 subunit delta 1)
- APAF1 (apoptotic peptidase activating factor 1)
- ARHGAP25 (Rho GTPase activating protein 25)
- ARHGAP32 (Rho GTPase activating protein 32)
- ARID5B (AT-rich interaction domain 5B)
- ATF1 (activating transcription factor 1)
- B4GALT7 (beta-1,4-galactosyltransferase 7)
- BAHCC1 (BAH domain and coiled-coil containing 1)
- BEX4 (brain expressed X-linked 4)
- BRF2 (BRF2 general transcription factor IIIB subunit)
- CASP3 (caspase 3)
- CCHCR1 (coiled-coil alpha-helical rod protein 1)
- CDK5RAP3 (CDK5 regulatory subunit associated protein 3)
- CHIC2 (cysteine rich hydrophobic domain 2)
- CISD1 (CDGSH iron sulfur domain 1)
- CYFIP2 (cytoplasmic FMR1 interacting protein 2)
- CYP2A7P1 (cytochrome P450 family 2 subfamily A member 7 pseudogene 1)
- DAXX (death domain associated protein)
- DBI (diazepam binding inhibitor, acyl-CoA binding protein)
- DCAF6 (DDB1 and CUL4 associated factor 6)
- DDX3X (DEAD-box helicase 3 X-linked)
- DDX4 (DEAD-box helicase 4)
- DMAC2L (distal membrane arm assembly component 2 like)
- DTL (denticleless E3 ubiquitin protein ligase adapter)
- DUSP3 (dual specificity phosphatase 3)
- DYNLT3 (dynein light chain Tctex-type 3)
- EIF3M (eukaryotic translation initiation factor 3 subunit M)
- ELAVL1 (ELAV like RNA binding protein 1)
- EOLA1 (endothelium and lymphocyte associated ASCH domain 1)
- EYA2 (EYA transcriptional coactivator and phosphatase 2)
- FKBP14 (FKBP prolyl isomerase 14)
- GAA (alpha glucosidase)
- GNPDA1 (glucosamine-6-phosphate deaminase 1)
- GRIN1 (glutamate ionotropic receptor NMDA type subunit 1)
- H3C3 (H3 clustered histone 3)
- H3C8 (H3 clustered histone 8)
- HNRNPH3 (heterogeneous nuclear ribonucleoprotein H3)
- HOXA11 (homeobox A11)
- HRC (histidine rich calcium binding protein)
- IFNA14 (interferon alpha 14)
- IL4R (interleukin 4 receptor)
- INF2 (inverted formin 2)
- ING1 (inhibitor of growth family member 1)
- ISL1 (ISL LIM homeobox 1)
- JMJD6 (jumonji domain containing 6, arginine demethylase and lysine hydroxylase)
- JPT2 (Jupiter microtubule associated homolog 2)
- KCNA6 (potassium voltage-gated channel subfamily A member 6)
- KNL1 (kinetochore scaffold 1)
- LINC01565 (long independently transcribed non-coding RNA 1565)
- LOC1720
- LYRM1 (LYR motif containing 1)
- NIPSNAP1 (nipsnap homolog 1)
- NRP1 (neuropilin 1)
- NUSAP1 (nucleolar and spindle associated protein 1)
- PDE4DIP (phosphodiesterase 4D interacting protein)
- PHC1 (polyhomeotic homolog 1)
- PLA2G2E (phospholipase A2 group IIE)
- PLEKHH3 (pleckstrin homology, MyTH4 and FERM domain containing H3)
- PMS2P5 (PMS1 homolog 2, mismatch repair system component pseudogene 5)
- RBPMS (RNA binding protein, mRNA processing factor)
- RFC2 (replication factor C subunit 2)
- RFX5 (regulatory factor X5)
- RUVBL1 (RuvB like AAA ATPase 1)
- SH3BP5 (SH3 domain binding protein 5)
- SLC19A4P (solute carrier family 19 member 4, pseudogene)
- SMAD3 (SMAD family member 3)
- SNHG32 (small nucleolar RNA host gene 32)
- STX4 (syntaxin 4)
- STXBP1 (syntaxin binding protein 1)
- TMEM267 (transmembrane protein 267)
- XBP1 (X-box binding protein 1)
- ZMIZ1 (zinc finger MIZ-type containing 1)
